Set: PRR11
Organism: Homo sapiens
Source: Harmonizome dataset CM4AI KOLF21J CRISPRi Gene Perturbation Atlas
Set type: gene perturbation
Association: gene-gene perturbation associations by differential expression of gene A following perturbation of gene B
Measurement: gene expression by RNA-seq
proline rich 11.  (NCBI Entrez Gene Database, 55771)

Increased expression (211):
IZUMO4, TNNI1, HORMAD1, KRT24, CXorf65, FRMD1, PTAFR, CACNA1F, ARHGAP30, FOXA1, OR2A42, ZEB2, ATP13A5, NKX3-1, PRB1, UPK3A, BTN3A3, MAP3K7CL, IGFL4, BSND, HSD3B7, PRX, FAM156A, RNASE9, PCDHGA12,
IL23R, DHRS2, TMEM184A, HIGD1B, FXYD2, KRTAP13-4, OIT3, ECEL1, ADH6, C11orf86, GCKR, PTGER3, C2orf80, ZNF324B, KCNE1, SPINK14, IL2RB, LKAAEAR1, ZNF436, CFAP97D2, ALPG, SQOR, CAPN3, PLN, DUSP8,
LMNTD2, TMEM40, GATA4, PWWP3B, LOC112694756, DEPP1, SMIM31, NFILZ, DEFB131B, MPIG6B, RTL5, CBLIF, MATCAP2, VEGFD, TBC1D9, SYT15, FAM107A, MSX2, UROC1, CBLN3, ANXA13, CKM, IL31RA, CHRD, TNFRSF18,
SIM2, OR2A12, ZNF575, ASIC3, PABPC1L2A, PLB1, S100B, GJD4, PIWIL3, CCDC121, TBX6, TEX101, EPSTI1, OR13G1, CPA4, FKBP1C, WFDC6, CAMK2A, KLF1, GET4, FAM222A, RSPH10B2, ADAM2, CERS3, TEX29,
KCNK4, KCNK2, KLF4, LRRC32, PMP2, PLA2G4E, CBX8, MAP10, NYX, RIBC2, PFN4, NCR1, SCN1B, DND1, LRRC3, SERPINB2, NHERF4, ANKRD53, BSPH1, MAOB, SPEF1, OTP, P2RX1, OR2F1, VWA3B,
SPATA32, PLGLB2, ASCL2, KCNK15, ANXA9, FBLL1, GRIK3, ADRA1D, CLCNKB, MAEL, NT5DC4, IL17B, FADS6, GPER1, GPRC5D, TSPAN32, MB, TAS2R46, MST1R, ZXDB, CFB, ATPAF1, RYR2, INPP1, IRX3,
ZNF425, ZBTB7A, DHX37, TMEM256, SEC31B, PPP6R2, CHST4, PCDHGA6, ZNF100, PPP2CB, RNF19B, PTGDS, SLC52A1, MATN2, NECAB2, BTBD19, C2orf92, PLD2, RBBP9, ADCY7, TAF2, SLC23A2, MEF2A, SMIM41, CD37,
IL11RA, SIRT1, AQP4, TMC4, NCKAP5L, NPY, FBXO15, LEFTY1, TMEM82, SLC28A1, PLXNA4, C1QTNF3, GLDN, SLC5A5, ARMH3, AP1B1, CYP2S1, CBY3, KIFC2, ANO2, NEMP1, GPBP1L1, CACNG6, PPFIA1, SEC14L5,
TRIM69, BANF1, TCAF1, WDR5, AKIRIN2, CCDC192, HACD1, GNPAT, CSTF2T, TMEM254, KAT6B

Decreased expression (115):
- VWA2 (von Willebrand factor A domain containing 2)
- GLRA1 (glycine receptor alpha 1)
- GABRG3 (gamma-aminobutyric acid type A receptor subunit gamma3)
- DGAT2 (diacylglycerol O-acyltransferase 2)
- ZNF512B (zinc finger protein 512B)
- DNM3 (dynamin 3)
- NGF (nerve growth factor)
- FAM78A (family with sequence similarity 78 member A)
- IFIH1 (interferon induced with helicase C domain 1)
- NAP1L2 (nucleosome assembly protein 1 like 2)
- FAIM (Fas apoptotic inhibitory molecule)
- TRAF6 (TNF receptor associated factor 6)
- DCX (doublecortin)
- FBXO6 (F-box protein 6)
- KPTN (kaptin, actin binding protein)
- ITGB4 (integrin subunit beta 4)
- MDH1B (malate dehydrogenase 1B)
- SPG11 (SPG11 vesicle trafficking associated, spatacsin)
- BBS10 (Bardet-Biedl syndrome 10)
- NMT1 (N-myristoyltransferase 1)
- TMEM100 (transmembrane protein 100)
- FAM86B2 (family with sequence similarity 86 member B2)
- PNMT (phenylethanolamine N-methyltransferase)
- HLA-DPA1 (major histocompatibility complex, class II, DP alpha 1)
- H3C4 (H3 clustered histone 4)
- DNAI1 (dynein axonemal intermediate chain 1)
- UPB1 (beta-ureidopropionase 1)
- MAGEA4 (MAGE family member A4)
- PYGM (glycogen phosphorylase, muscle associated)
- TRIM17 (tripartite motif containing 17)
- SLC34A2 (solute carrier family 34 member 2)
- LDHC (lactate dehydrogenase C)
- TRAM1L1 (translocation associated membrane protein 1 like 1)
- TICAM1 (TIR domain containing adaptor molecule 1)
- SOX6 (SRY-box transcription factor 6)
- MSX1 (msh homeobox 1)
- ENTPD2 (ectonucleoside triphosphate diphosphohydrolase 2)
- OPTC (opticin)
- SPATA16 (spermatogenesis associated 16)
- GGTA1 (glycoprotein alpha-galactosyltransferase 1 (inactive))
- MYH2 (myosin heavy chain 2)
- CDKL4 (cyclin dependent kinase like 4)
- SH2D4B (SH2 domain containing 4B)
- ZFP3 (ZFP3 zinc finger protein)
- ANKRD65 (ankyrin repeat domain 65)
- AQP5 (aquaporin 5)
- KCNS1 (potassium voltage-gated channel modifier subfamily S member 1)
- FRS3 (fibroblast growth factor receptor substrate 3)
- NLRC3 (NLR family CARD domain containing 3)
- PITPNA (phosphatidylinositol transfer protein alpha)
- SPDYE1 (speedy/RINGO cell cycle regulator family member E1)
- PABIR2 (PABIR family member 2)
- ZNF578 (zinc finger protein 578)
- CRACDL (CRACD like)
- SLC5A10 (solute carrier family 5 member 10)
- RNF31 (ring finger protein 31)
- SCYL2 (SCY1 like pseudokinase 2)
- TAGLN3 (transgelin 3)
- ARHGEF28 (Rho guanine nucleotide exchange factor 28)
- KLHL13 (kelch like family member 13)
- CCN2 (cellular communication network factor 2)
- ZNF266 (zinc finger protein 266)
- AREL1 (apoptosis resistant E3 ubiquitin protein ligase 1)
- NADSYN1 (NAD synthetase 1)
- NEURL1B (neuralized E3 ubiquitin protein ligase 1B)
- PARP8 (poly(ADP-ribose) polymerase family member 8)
- AK1 (adenylate kinase 1)
- ARID5B (AT-rich interaction domain 5B)
- ZNF548 (zinc finger protein 548)
- PAN3 (poly(A) specific ribonuclease subunit PAN3)
- ARHGAP21 (Rho GTPase activating protein 21)
- UAP1L1 (UDP-N-acetylglucosamine pyrophosphorylase 1 like 1)
- RHOXF1 (Rhox homeobox family member 1)
- AGO1 (argonaute RISC component 1)
- TUB (TUB bipartite transcription factor)
- FASTKD5 (FASTK mitochondrial RNA regulator 5)
- PRIM2 (DNA primase subunit 2)
- POLR3H (RNA polymerase III subunit H)
- TAFA5 (TAFA chemokine like family member 5)
- POGK (pogo transposable element derived with KRAB domain)
- ZNF417 (zinc finger protein 417)
- TMX4 (thioredoxin related transmembrane protein 4)
- UBE2M (ubiquitin conjugating enzyme E2 M)
- USP6 (ubiquitin specific peptidase 6)
- HSPD1 (heat shock protein family D (Hsp60) member 1)
- ASH2L (ASH2 like, histone lysine methyltransferase complex subunit)
- HERC6 (HECT and RLD domain containing E3 ubiquitin protein ligase family member 6)
- EFCAB6 (EF-hand calcium binding domain 6)
- ARRB1 (arrestin beta 1)
- PMP22 (peripheral myelin protein 22)
- ANO8 (anoctamin 8)
- LRTM1 (leucine rich repeat transmembrane protein 1)
- MPV17L2 (MPV17 mitochondrial inner membrane protein like 2)
- ANKRD39 (ankyrin repeat domain 39)
- ARMCX2 (armadillo repeat containing X-linked 2)
- PLLP (plasmolipin)
- RAB3A (RAB3A, member RAS oncogene family)
- SLC24A1 (solute carrier family 24 member 1)
- TGFBI (transforming growth factor beta induced)
- HENMT1 (HEN methyltransferase 1)
- WDR54 (WD repeat domain 54)
- RBPJ (recombination signal binding protein for immunoglobulin kappa J region)
- ZNF112 (zinc finger protein 112)
- ERVH48-1 (endogenous retrovirus group 48 member 1, envelope)
- CCDC74A (coiled-coil domain containing 74A)
- NFATC2 (nuclear factor of activated T cells 2)
- CLPSL2 (colipase like 2)
- MRS2 (magnesium transporter MRS2)
- ATP23 (ATP23 metallopeptidase and ATP synthase assembly factor homolog)
- TSC2 (TSC complex subunit 2)
- TOMM7 (translocase of outer mitochondrial membrane 7)
- VMP1 (vacuole membrane protein 1)
- PRR11 (proline rich 11)
- TMEM223 (transmembrane protein 223)
- EIF1AX (eukaryotic translation initiation factor 1A X-linked)
